Gene set: LJP008 A375 24H-CX-5461-3.33
Species: Homo sapiens
Database: Enrichr library LINCS L1000 Chem Pert
Set type: genes differentially expressed after treatment with a drug or compound
Resource: https://clue.io/

Up-regulated or higher (57):
- IGF1R (insulin like growth factor 1 receptor)
- GDF15 (growth differentiation factor 15)
- MYO6 (myosin VI)
- RHOV (ras homolog family member V)
- BTG2 (BTG anti-proliferation factor 2)
- FDXR (ferredoxin reductase)
- MET (MET proto-oncogene, receptor tyrosine kinase)
- LMO3 (LIM domain only 3)
- CAV2 (caveolin 2)
- DDB2 (damage specific DNA binding protein 2)
- ID4 (inhibitor of DNA binding 4)
- DUSP4 (dual specificity phosphatase 4)
- HPGD (15-hydroxyprostaglandin dehydrogenase)
- RPS4Y1 (ribosomal protein S4 Y-linked 1)
- CEMIP2 (cell migration inducing hyaluronidase 2)
- RPS27L (ribosomal protein S27 like)
- CSRP1 (cysteine and glycine rich protein 1)
- ETS2 (ETS proto-oncogene 2, transcription factor)
- BEX3 (brain expressed X-linked 3)
- ZMAT3 (zinc finger matrin-type 3)
- ME2 (malic enzyme 2)
- H1-0 (H1.0 linker histone)
- TGFBI (transforming growth factor beta induced)
- ABCC3 (ATP binding cassette subfamily C member 3)
- SMARCC1 (SWI/SNF related BAF chromatin remodeling complex subunit C1)
- GPC4 (glypican 4)
- VWA5A (von Willebrand factor A domain containing 5A)
- CYFIP2 (cytoplasmic FMR1 interacting protein 2)
- ORAI3 (ORAI calcium release-activated calcium modulator 3)
- C3 (complement C3)
- CP (ceruloplasmin)
- PBXIP1 (PBX homeobox interacting protein 1)
- WDTC1 (WD and tetratricopeptide repeats 1)
- TNFRSF10B (TNF receptor superfamily member 10b)
- ALDH7A1 (aldehyde dehydrogenase 7 family member A1)
- HOOK2 (hook microtubule tethering protein 2)
- PLSCR3 (phospholipid scramblase 3)
- PERP (p53 apoptosis effector related to PMP22)
- ZBTB35 (zinc finger and BTB domain containing 35)
- CCNG1 (cyclin G1)
- PLEKHB1 (pleckstrin homology domain containing B1)
- TRIM22 (tripartite motif containing 22)
- FAM13A (family with sequence similarity 13 member A)
- KMO (kynurenine 3-monooxygenase)
- NEBL (nebulette)
- LPAR6 (lysophosphatidic acid receptor 6)
- CCND1 (cyclin D1)
- CYB5A (cytochrome b5 type A)
- FZD6 (frizzled class receptor 6)
- MVP (major vault protein)
- SDC4 (syndecan 4)
- SESN1 (sestrin 1)
- SULT1A1 (sulfotransferase family 1A member 1)
- S100A4 (S100 calcium binding protein A4)
- CDKN1A (cyclin dependent kinase inhibitor 1A)
- SVIL (supervillin)
- PRAF2 (PRA1 domain family member 2)

Down-regulated or lower (50):
AK4, AKR7A2, CDV3, COL1A2, COL6A1, COL6A2, CXCL8, DENND1B, DKK1, DNAJB1, ENPP2, EREG, FCN1, FGL2, FLRT2, GLUL, GNLY, GREB1, H2BC8, HCAR3, HEATR1, HSPA1A, IGF2BP3, IGL, IL1RN,
KYNU, LMO4, LTF, MRPL19, MSMB, MYBPC1, NBL1, NR1H2, PCK1, PDE4B, PDZK1, PI3, PLAT, POLE2, S100A8, S100A9, SACS, SERPINA1, SERPINA3, SFRP1, SLC5A6, SPARCL1, TFF1, TMEM38B, VDAC1
